CRCGN014_HEPG2_3H:M16
Homo sapiens, Harmonizome dataset Carcinogenome Chemical Perturbation Carcinogenicity Signatures

coumophos 19.85 um perturbation at 3 h in HEPG2 (Carcinogenome)

Set type: small molecule perturbation
Association: gene-small molecule perturbation associations by differential expression of gene following small molecule perturbation
Measurement: gene expression by L1000 assay

Increased expression (45):
DDIT4, CHN1, PNKP, CBR3, AMDHD2, UBQLN2, SLC27A3, SUV39H1, LCN2, CEBPD, IL1B, STAP2, CEP57, CXCL2, KIFBP, CYCS, HEBP1, ILK, CCP110, CDKN1B, MAMLD1, TNIP1, DDX42, RFNG, MCUR1,
RPP38, PPIE, GATA2, CORO1A, IKBKE, ALAS1, MYC, DDX10, SFTPB, ADGRE5, IKZF1, SAA2, LCMT1, GOLT1B, EAPP, CPED1, HSD17B1, GSTZ1, MRPL17, SSBP2

Decreased expression (39):
LDHD FASTKD5 TBC1D31 YTHDF1 IDH1 PPP2R5E DNTTIP2 RPS4Y1 FAIM HMGCS1 IARS2 NT5DC2 OXA1L RPN1 UBE3C ST6GALNAC2 CDC20 CDC25B CDK1 ANKRD10 SLC7A5 ACAA1 GNAS ENOPH1 KHDC4
LRP10 ITFG1 ZMIZ1 AZGP1 HLA-DMA CASP7 DNAJA3 PSRC1 UQCC1 MELK PROS1 HMOX1 RRAGA COG2
